Set: ASH1L
Species: Homo sapiens
Database: Harmonizome dataset CM4AI KOLF21J CRISPRi Gene Perturbation Atlas
Description: ash1 (absent, small, or homeotic)-like (Drosophila). This gene encodes a member of the trithorax group of transcriptional activators. The protein contains four AT hooks, a SET domain, a PHD-finger motif, and a bromodomain. It is localized to many small speckles in the nucleus, and also to cell-cell tight junctions. [provided by RefSeq, Jul 2008] (NCBI Entrez Gene Database, 55870)
Set type: gene perturbation
Association: gene-gene perturbation associations by differential expression of gene A following perturbation of gene B
Measurement: gene expression by RNA-seq

Increased expression (249):
LY86, OPN5, LGSN, CLEC4G, TRPM5, OSTN, CD8B, UBXN10, DUSP8, CYP26B1, STAP1, GNG8, MYCT1, PRSS54, GPR12, SP7, TBC1D28, SULT2A1, SLC7A4, MOS, MYH7B, LRRC63, GREP1, TTC24, CHRNB2,
CFP, HTR1B, CABCOCO1, ADGB, SLC5A1, MYL4, MS4A4E, ALPK2, SLC26A1, RXRG, MYOM2, SPAG6, IL22RA1, GFAP, FGL1, DSG4, TMEM191B, HORMAD1, OR1A1, MPP4, OTUD6A, HBZ, MUC20, RGPD4, GLRA3,
GNAT3, CRYGN, ZNF556, MMP20, CPLX3, C3orf22, KRABD1, C21orf140, AIPL1, F7, BIRC7, PCDH8, FAM221B, PSCA, CIMIP2B, NHLH2, YIPF7, SCEL, APOBEC3A, TRIM31, KHDC1L, HTR3B, GATA5, LRRN4CL, GBP5,
H3-5, CCDC198, SPMIP7, ANKRD42-DT, C1orf232, CTXND1, OR52P1, EZHIP, ACP4, ALKAL1, CALHM5, IL16, MOV10L1, IL1R2, WEE2, TPBGL, GJA3, CD6, CD5, ZACN, NAPSA, SPOCK2, LRRD1, P2RY6, ACR,
RAET1G, SAA1, ATP2B3, CCR3, GJD2, SCRT2, ZIC4, SLPI, PTGDR2, FAM153A, UCN, PCDHGA12, PDCD1, ZBP1, CEBPE, CSTA, CST1, MAMDC4, CAMK2A, CLEC4D, FIBIN, NOG, MYLK2, RAD21L1, TCF21,
RORC, KCNC2, OR9Q1, PMP2, HGFAC, GNA15, ARHGAP20, CGB7, DSC1, NKX6-1, CAPSL, LMAN1L, SERPINB5, KCNA7, MGP, GJC2, BTG4, CLEC1A, CYP2D6, TMPPE, C20orf144, AMN, ITGAD, GSTA1, B4GALNT1,
OTOP1, GPR62, NOBOX, ART1, ZC3H11B, LYZL1, LAMP5, SYTL4, NLRP9, PLA2G1B, KIF12, UBE2NL, DNAJB7, AMER2, CHRM4, PPY, PITX1, IL37, PAGE2B, CALML5, PODN, IFNK, AMDHD1, SLFN12L, CCDC152,
TNFSF9, FAM3D, TMEM150C, KMT2C, ABCC5, TAS2R30, YLPM1, PSMD1, EIF3E, AGAP1, DLEC1, TULP2, CYP2F1, PCDHB9, RGL4, GMPPB, IFI27L2, ASPSCR1, ELOVL6, E2F3, CNNM1, LYRM2, ZNF804A, MLX, UBXN7,
GAS7, GMFB, TRMO, PIGK, CYP20A1, COPRS, NCBP3, C3, CCDC178, SH3BP5L, SEL1L2, SLC8A2, POLR3B, OLFML2B, DDX59, ABHD17C, ATP2C1, RADIL, NDUFAF4, TRIM4, SEC22A, FADD, CARMIL3, GCNT7, PADI2,
EPS8L1, IFT52, TTYH1, E4F1, GOLGA1, SKAP1, RASAL2, NECAP1, TCAF1, LANCL1, LPGAT1, LSS, CHMP2A, DAP3, ATE1, EDIL3, COL1A2, CIPC, TLCD4, TMPO, TBC1D10B, RPL27, NOMO1, GPHRB

Decreased expression (123):
- HTR1E (5-hydroxytryptamine receptor 1E)
- CBX4 (chromobox 4)
- ARMC12 (armadillo repeat containing 12)
- CHADL (chondroadherin like)
- TCEA3 (transcription elongation factor A3)
- BTNL8 (butyrophilin like 8)
- PLEKHG7 (pleckstrin homology and RhoGEF domain containing G7)
- SYCP1 (synaptonemal complex protein 1)
- ACTL8 (actin like 8)
- IZUMO3 (IZUMO family member 3)
- TMEM176A (transmembrane protein 176A)
- CPO (carboxypeptidase O)
- SHBG (sex hormone binding globulin)
- MID2 (midline 2)
- ACVR1C (activin A receptor type 1C)
- ASPA (aspartoacylase)
- NOD2 (nucleotide binding oligomerization domain containing 2)
- CMPK2 (cytidine/uridine monophosphate kinase 2)
- CD177 (CD177 molecule)
- TNFRSF6B (TNF receptor superfamily member 6b)
- LPO (lactoperoxidase)
- ERVFRD-1 (endogenous retrovirus group FRD member 1, envelope)
- ARHGEF15 (Rho guanine nucleotide exchange factor 15)
- PNLIPRP1 (pancreatic lipase related protein 1)
- PXDC1 (PX domain containing 1)
- CCN3 (cellular communication network factor 3)
- SPHKAP (SPHK1 interactor, AKAP domain containing)
- CD200R1 (CD200 receptor 1)
- PLEK2 (pleckstrin 2)
- KLB (klotho beta)
- EMP1 (epithelial membrane protein 1)
- MAPT (microtubule associated protein tau)
- DLC1 (DLC1 Rho GTPase activating protein)
- RASAL1 (RAS protein activator like 1)
- LPIN2 (lipin 2)
- NPR2 (natriuretic peptide receptor 2)
- FIGN (fidgetin, microtubule severing factor)
- COL6A6 (collagen type VI alpha 6 chain)
- ENPP3 (ectonucleotide pyrophosphatase/phosphodiesterase 3)
- BFSP1 (beaded filament structural protein 1)
- ASH1L (ASH1 like histone lysine methyltransferase)
- DNAI3 (dynein axonemal intermediate chain 3)
- SULT2B1 (sulfotransferase family 2B member 1)
- N4BP2L2 (NEDD4 binding protein 2 like 2)
- TMEM147 (transmembrane protein 147)
- SLTM (SAFB like transcription modulator)
- WTIP (WT1 interacting protein)
- BCS1L (BCS1 ubiquinol-cytochrome c reductase complex chaperone)
- ADAMTS8 (ADAM metallopeptidase with thrombospondin type 1 motif 8)
- PLEKHH2 (pleckstrin homology, MyTH4 and FERM domain containing H2)
- IRS4 (insulin receptor substrate 4)
- ATP2A1 (ATPase sarcoplasmic/endoplasmic reticulum Ca2+ transporting 1)
- ADAM19 (ADAM metallopeptidase domain 19)
- TRAF1 (TNF receptor associated factor 1)
- ANAPC2 (anaphase promoting complex subunit 2)
- TOX4 (TOX high mobility group box family member 4)
- BBS10 (Bardet-Biedl syndrome 10)
- PXT1 (peroxisomal testis enriched protein 1)
- BHLHA15 (basic helix-loop-helix family member a15)
- SLA2 (Src like adaptor 2)
- LOC728743 (zinc finger domain-containing protein LOC728743)
- EME2 (essential meiotic structure-specific endonuclease subunit 2)
- OTOGL (otogelin like)
- MME (membrane metalloendopeptidase)
- SCN11A (sodium voltage-gated channel alpha subunit 11)
- C20orf96 (chromosome 20 open reading frame 96)
- CD38 (CD38 molecule)
- XKRX (XK related X-linked)
- NUDT9 (nudix hydrolase 9)
- GOLT1B (golgi transport 1B)
- RCOR2 (REST corepressor 2)
- KIAA1614 (KIAA1614)
- ZNF814 (zinc finger protein 814)
- POLR2B (RNA polymerase II subunit B)
- BPGM (bisphosphoglycerate mutase)
- THOP1 (thimet oligopeptidase 1)
- ZNF319 (zinc finger protein 319)
- PADI4 (peptidyl arginine deiminase 4)
- HEMK2 (HemK methyltransferase 2, ETF1 glutamine and histone H4 lysine)
- MRPL12 (mitochondrial ribosomal protein L12)
- CRYAB (crystallin alpha B)
- CIDEB (cell death inducing DFFA like effector b)
- C19orf53 (chromosome 19 open reading frame 53)
- ADAMTSL4 (ADAMTS like 4)
- BCL3 (BCL3 transcription coactivator)
- KCNH4 (potassium voltage-gated channel subfamily H member 4)
- RBM46 (RNA binding motif protein 46)
- NEDD4L (NEDD4 like E3 ubiquitin protein ligase)
- CPXM1 (carboxypeptidase X, M14 family member 1)
- HERC3 (HECT and RLD domain containing E3 ubiquitin protein ligase 3)
- TSHZ2 (teashirt zinc finger homeobox 2)
- RPS2 (ribosomal protein S2)
- PLIN3 (perilipin 3)
- MBIP (MAP3K12 binding inhibitory protein 1)
- ZC2HC1C (zinc finger C2HC-type containing 1C)
- PTPRJ (protein tyrosine phosphatase receptor type J)
- GAK (cyclin G associated kinase)
- SLC35A4 (solute carrier family 35 member A4)
- POLR3F (RNA polymerase III subunit F)
- SGIP1 (SH3GL interacting endocytic adaptor 1)
- DGAT1 (diacylglycerol O-acyltransferase 1)
- INSC (INSC spindle orientation adaptor protein)
- HPSE (heparanase)
- CDS1 (CDP-diacylglycerol synthase 1)
- NDUFA2 (NADH:ubiquinone oxidoreductase subunit A2)
- HACD3 (3-hydroxyacyl-CoA dehydratase 3)
- MARK3 (microtubule affinity regulating kinase 3)
- ZNF76 (zinc finger protein 76)
- ZNF219 (zinc finger protein 219)
- ARFRP1 (ARF related protein 1)
- PJA2 (praja ring finger ubiquitin ligase 2)
- MRAP (melanocortin 2 receptor accessory protein)
- LAMTOR5 (late endosomal/lysosomal adaptor, MAPK and MTOR activator 5)
- CXXC4 (CXXC finger protein 4)
- SPATC1L (spermatogenesis and centriole associated 1 like)
- PLXDC2 (plexin domain containing 2)
- GALK1 (galactokinase 1)
- CEND1 (cell cycle exit and neuronal differentiation 1)
- INPP5A (inositol polyphosphate-5-phosphatase A)
- CGRRF1 (cell growth regulator with ring finger domain 1)
- ZFAND6 (zinc finger AN1-type containing 6)
- NRARP (NOTCH regulated ankyrin repeat protein)
- ARAF (A-Raf proto-oncogene, serine/threonine kinase)
